Organism: Homo sapiens
Source: Enrichr library LINCS L1000 Chem Pert
Set type: genes differentially expressed after treatment with a drug or compound
Resource: https://clue.io/

Up-regulated or higher (13):
DOK4, DNAJC4, CALM1, AAK1, ADGRB3, CACNA1I, POLE2, DDX52, CD81, ASS1, ANKRD12, CSNK2A1, GNAI3

Down-regulated or lower (21):
ASAP2, ATXN2L, BMAL1, BTD, CLN8, GNAT1, IL16, ITGA2B, KATNA1, KIF22, KRT16, MPZL1, MTCL1, NTRK2, OR2W1, PPFIBP2, REEP4, RPA1, TPSB2, WNT7A, YIPF1

Gene list: CPC012 VCAP 6H-BRD-K90072296-10.0
